# CPC011 PC3 24H-zafirlukast-10.0

Organism: Homo sapiens
Source: Enrichr library LINCS L1000 Chem Pert
Set type: genes differentially expressed after treatment with a drug or compound
Resource: https://clue.io/

Up-regulated or higher (43):
LIMCH1, DHX29, HNRNPH2, VAV3, NQO2, PTK2B, RREB1, ATOX1, REEP4, GRWD1, PLXNA1, PPP1R14B, XK, SERPINB13, GAS2, ATP6V1E1, OGT, ADH5, NPEPL1, CFLAR, HEMK1, NRG1, HOMER2, AP1M2, ALDH3B1,
HEBP1, C5, TACC2, SOX11, SIKE1, FKBP1A, GPR22, HNRNPH3, ASB4, CTBP2, APOA1, ADSL, CORO1A, ATF1, NR4A3, DNASE1L1, ATG9A, RPA1

Down-regulated or lower (25):
- AGPAT4 (1-acylglycerol-3-phosphate O-acyltransferase 4)
- ALG12 (ALG12 alpha-1,6-mannosyltransferase)
- ARID3B (AT-rich interaction domain 3B)
- ASMT (acetylserotonin O-methyltransferase)
- ATP2A3 (ATPase sarcoplasmic/endoplasmic reticulum Ca2+ transporting 3)
- BEND5 (BEN domain containing 5)
- COCH (cochlin)
- DDR2 (discoidin domain receptor tyrosine kinase 2)
- DLK2 (delta like non-canonical Notch ligand 2)
- FGA (fibrinogen alpha chain)
- GABBR1 (gamma-aminobutyric acid type B receptor subunit 1)
- GCAT (glycine C-acetyltransferase)
- GPER1 (G protein-coupled estrogen receptor 1)
- HAX1 (HCLS1 associated protein X-1)
- HBB (hemoglobin subunit beta)
- IFRD1 (interferon related developmental regulator 1)
- LINC01565 (long independently transcribed non-coding RNA 1565)
- LSM14A (LSM14A mRNA processing body assembly factor)
- MAPKAPK2 (MAPK activated protein kinase 2)
- MARS1 (methionyl-tRNA synthetase 1)
- NRP1 (neuropilin 1)
- POU3F2 (POU class 3 homeobox 2)
- PRKAR1A (protein kinase cAMP-dependent type I regulatory subunit alpha)
- STK38 (serine/threonine kinase 38)
- ULK2 (unc-51 like autophagy activating kinase 2)
